Gene list: CPC001 HA1E 6H-fit-10.0
Species: Homo sapiens
Database: Enrichr library LINCS L1000 Chem Pert
Set type: genes differentially expressed after treatment with a drug or compound
Resource: https://clue.io/

Up-regulated or higher (61):
CLTA, ITGA7, ZNF84, APOE, FCGR2A, ZNF93, HEMK1, CASP6, COL1A1, FAM184A, IGHM, KCTD14, ARHGEF3, APOC4, CYP3A43, CIZ1, CBFA2T2, PODNL1, RHOV, PEA15, NSUN5P1, RIMS2, NEU2, KERA, ECD,
ZNHIT1, DICER1, FBXO9, HECW1, PIN1P1, EP400, NUBP2, ALDH7A1, CHM, KCNK5, NPDC1, ATP6V1D, NOTCH1, CCDC144A, SRCAP, POLR1HASP, NAXD, ZP2, SLC30A10, CLPX, ALDH4A1, PTK2B, ARHGAP28, LEPR, CA12,
BATF, ZNF839, HSPH1, CEP76, DSG2, ALOX5AP, SLC29A1, GUCY1B2, ASGR2, ZRSR2, ZNRF4

Down-regulated or lower (33):
- AKTIP (AKT interacting protein)
- ARHGAP15 (Rho GTPase activating protein 15)
- ARID5B (AT-rich interaction domain 5B)
- BICD1 (BICD cargo adaptor 1)
- CACNA1I (calcium voltage-gated channel subunit alpha1 I)
- CACNB1 (calcium voltage-gated channel auxiliary subunit beta 1)
- CASP1 (caspase 1)
- CASP2 (caspase 2)
- CSTF1 (cleavage stimulation factor subunit 1)
- CTBS (chitobiase)
- DNPH1 (2'-deoxynucleoside 5'-phosphate N-hydrolase 1)
- DTNA (dystrobrevin alpha)
- FMO2 (flavin containing dimethylaniline monoxygenase 2)
- GARRE1 (granule associated Rac and RHOG effector 1)
- GNG5 (G protein subunit gamma 5)
- HAVCR1 (hepatitis A virus cellular receptor 1)
- HOXB8 (homeobox B8)
- IFT81 (intraflagellar transport 81)
- ISL1 (ISL LIM homeobox 1)
- KAZALD1 (Kazal type serine peptidase inhibitor domain 1)
- LRRC15 (leucine rich repeat containing 15)
- MYO1F (myosin IF)
- OR10J1 (olfactory receptor family 10 subfamily J member 1)
- PLSCR1 (phospholipid scramblase 1)
- RAB11B (RAB11B, member RAS oncogene family)
- SMYD3 (SET and MYND domain containing 3)
- SPDL1 (spindle apparatus coiled-coil protein 1)
- STX1A (syntaxin 1A)
- TBC1D9 (TBC1 domain family member 9)
- TMCO1 (transmembrane and coiled-coil domains 1)
- TSKU (tsukushi, small leucine rich proteoglycan)
- WWC2 (WW and C2 domain containing 2)
- YME1L1 (YME1 like 1 ATPase)
